Gene set: TNFSF11
Species: Homo sapiens
Database: Harmonizome dataset CM4AI KOLF21J CRISPRi Gene Perturbation Atlas
Description: tumor necrosis factor (ligand) superfamily, member 11. This gene encodes a member of the tumor necrosis factor (TNF) cytokine family which is a ligand for osteoprotegerin and functions as a key factor for osteoclast differentiation and activation. This protein was shown to be a dentritic cell survival factor and is involved in the regulation of T cell-dependent immune response. T cell activation was reported to induce expression of this gene and lead to an increase of osteoclastogenesis and bone loss. This protein was shown to activate antiapoptotic kinase AKT/PKB through a signaling complex involving SRC kinase and tumor necrosis factor receptor-associated factor (TRAF) 6, which indicated this protein may have a role in the regulation of cell apoptosis. Targeted disruption of the related gene in mice led to severe osteopetrosis and a lack of osteoclasts. The deficient mice exhibited defects in early differentiation of T and B lymphocytes, and failed to form lobulo-alveolar mammary structures during pregnancy. Two alternatively spliced transcript variants have been found. [provided by RefSeq, Jul 2008] (NCBI Entrez Gene Database, 8600)
Set type: gene perturbation
Association: gene-gene perturbation associations by differential expression of gene A following perturbation of gene B
Measurement: gene expression by RNA-seq

Increased expression (222):
COL20A1, CX3CL1, CAMP, CD40LG, UGT1A8, SPDYE4, DSG3, PTH2, PAX2, PAX6, CD14, CD19, BSND, ZACN, CD96, PLEKHG4B, NAPSA, TIFAB, CHRNG, GPR52, SIGLECL1, ADGRE3, SLC22A13, FETUB, KCNU1,
IL18R1, SLC10A5, SLC10A6, RAVER2, TECTB, SGCG, BTBD19, DSPP, HMX1, PRDM13, NCCRP1, LRG1, ADH1B, MFAP4, PBOV1, C12orf71, GFI1, UBA7, CRH, LRRIQ4, CD3G, LRTM3, GSTT4, ODAPH, MPIG6B,
KASH5, H3C1, PNMA8B, GNGT2, MT3, AVPR1B, TMEM225B, UBE2L5, LY6L, SMIM47, ADAMTSL4-AS2, PRRT1B, LOC124902436, CFAP97D2, RHEX, OR52P1, MINDY4B, MYMK, HTRA4, FRG2C, SLC12A3, C1QL2, TPTE, OVOL3, DMP1,
KLHL30, SLC22A11, NTRK1, GJA3, PRR4, S100G, OR10K2, CEACAM8, OR6F1, TMPRSS7, SAG, GCSAM, CSAG3, C4orf50, CNTN6, C9, HLX, OR6B1, ARHGAP20, CYS1, C22orf42, TMEM139, COX7B2, TAT, BCO1,
COL6A5, FBXO40, CDH19, SPATA4, PRM1, SHOX2, P2RY13, EXTL1, CYSLTR1, SCML4, UGT2B15, KLHL41, PRM3, FSHR, LRRC15, RASL11A, NKX6-2, ITGAM, ERVV-1, SERPINB8, PLA2G2C, KCNA1, OTP, CASQ1, MYLK2,
SLC38A3, DAW1, ANKRD53, PDCD1LG2, PLA2G12B, GSTA2, MAGED4B, CDH17, NR5A1, LY9, HLA-DMB, FCN3, POPDC2, MMP10, ANGPTL5, TAS2R41, CEACAM16, PLIN1, ALOX15B, CETP, ANKRD33, DMTN, ROM1, EPX, NUTM2F,
TMEM132E, ABCA13, LRRC46, PALMD, NRGN, LST1, TMIGD2, EDNRB, CAMK4, KIF15, IL10RB, ZC3H13, TADA2B, USP53, MRPL3, MED12, LATS1, SOHLH2, RSBN1L, C5orf47, KBTBD4, MYO1H, PSMA2, DNAAF19, EPN1,
SLC3A1, FAM240C, HMGB1, ATP5F1B, HERC2, HLA-C, CD8B, TRIM47, TMEM14B, U2AF1, MT1H, RGL4, SNAP23, FUBP1, ZBTB40, LZTS3, EBP, LRR1, BLOC1S1, THAP5, RRP36, PURG, PIGA, XRN2, ABHD17C,
VDAC3, ACTMAP, TMBIM6, IMPDH2, DGCR2, ZNF608, PROCR, MYH14, PHB2, PCNP, RAB5B, H2AC11, FECH, RPL22L1, HPF1, LAYN, OPTN, RPL36, GTF2F2, TMEM161A, SELENOV, ERICH1

Decreased expression (134):
- SHISA7 (shisa family member 7)
- GALNT15 (polypeptide N-acetylgalactosaminyltransferase 15)
- TMEM171 (transmembrane protein 171)
- POTEF (POTE ankyrin domain family member F)
- PLOD2 (procollagen-lysine,2-oxoglutarate 5-dioxygenase 2)
- RASA4B (RAS p21 protein activator 4B)
- NXPH3 (neurexophilin 3)
- SLC5A8 (solute carrier family 5 member 8)
- MPZL2 (myelin protein zero like 2)
- C17orf107 (chromosome 17 open reading frame 107)
- ELF4 (E74 like ETS transcription factor 4)
- ZNF436 (zinc finger protein 436)
- NIM1K (NIM1 serine/threonine protein kinase)
- PCDHB14 (protocadherin beta 14)
- TNFSF12 (TNF superfamily member 12)
- ANKRD9 (ankyrin repeat domain 9)
- SLC5A11 (solute carrier family 5 member 11)
- PHYHIPL (phytanoyl-CoA 2-hydroxylase interacting protein like)
- MGARP (mitochondria localized glutamic acid rich protein)
- MMP28 (matrix metallopeptidase 28)
- GRIN2C (glutamate ionotropic receptor NMDA type subunit 2C)
- B3GALT2 (beta-1,3-galactosyltransferase 2)
- BSX (brain specific homeobox)
- TRPV2 (transient receptor potential cation channel subfamily V member 2)
- MAST2 (microtubule associated serine/threonine kinase 2)
- CYGB (cytoglobin)
- KIF12 (kinesin family member 12)
- THY1 (Thy-1 cell surface antigen)
- BRINP3 (BMP/retinoic acid inducible neural specific 3)
- SLC34A2 (solute carrier family 34 member 2)
- PCDHB11 (protocadherin beta 11)
- NRP1 (neuropilin 1)
- CRACDL (CRACD like)
- SPMAP2L (sperm microtubule associated protein 2 like)
- SAMD5 (sterile alpha motif domain containing 5)
- ANO3 (anoctamin 3)
- ERICH6 (glutamate rich 6)
- SIM1 (SIM bHLH transcription factor 1)
- ENTREP3 (endosomal transmembrane epsin interactor 3)
- ZNF837 (zinc finger protein 837)
- SLC49A3 (solute carrier family 49 member 3)
- SKIL (SKI like proto-oncogene)
- CCNI2 (cyclin I family member 2)
- IL1A (interleukin 1 alpha)
- ITM2A (integral membrane protein 2A)
- CDHR5 (cadherin related family member 5)
- MYH15 (myosin heavy chain 15)
- WFDC8 (WAP four-disulfide core domain 8)
- NLN (neurolysin)
- SLC11A1 (solute carrier family 11 member 1)
- KCNAB1 (potassium voltage-gated channel subfamily A regulatory beta subunit 1)
- PP2D1 (protein phosphatase 2C like domain containing 1)
- CCDC183 (coiled-coil domain containing 183)
- ZNF548 (zinc finger protein 548)
- ATG3 (autophagy related 3)
- ZXDB (zinc finger X-linked duplicated B)
- EHBP1L1 (EH domain binding protein 1 like 1)
- NICN1 (nicolin 1, tubulin polyglutamylase complex subunit)
- KIAA2012 (KIAA2012)
- AHRR (aryl hydrocarbon receptor repressor)
- TTPA (alpha tocopherol transfer protein)
- NTMT2 (N-terminal Xaa-Pro-Lys N-methyltransferase 2)
- IFI35 (interferon induced protein 35)
- NLRP2 (NLR family pyrin domain containing 2)
- PIK3C3 (phosphatidylinositol 3-kinase catalytic subunit type 3)
- AQP5 (aquaporin 5)
- ZNF324 (zinc finger protein 324)
- CHKB (choline kinase beta)
- WDCP (WD repeat and coiled coil containing)
- PDK1 (pyruvate dehydrogenase kinase 1)
- PRRC2A (proline rich coiled-coil 2A)
- F8 (coagulation factor VIII)
- VIPAS39 (VPS33B interacting protein, apical-basolateral polarity regulator, spe-39 homolog)
- PTH2R (parathyroid hormone 2 receptor)
- DUSP16 (dual specificity phosphatase 16)
- XRCC1 (X-ray repair cross complementing 1)
- DCDC2 (doublecortin domain containing 2)
- AGPAT5 (1-acylglycerol-3-phosphate O-acyltransferase 5)
- TMEM53 (transmembrane protein 53)
- CYB5D2 (cytochrome b5 domain containing 2)
- SH3RF1 (SH3 domain containing ring finger 1)
- ASPM (assembly factor for spindle microtubules)
- GTF2IRD2 (GTF2I repeat domain containing 2)
- SPIN2B (spindlin family member 2B)
- SUN1 (Sad1 and UNC84 domain containing 1)
- USP10 (ubiquitin specific peptidase 10)
- PKIB (cAMP-dependent protein kinase inhibitor beta)
- C4orf33 (chromosome 4 open reading frame 33)
- CELA2B (chymotrypsin like elastase 2B)
- ATAD3C (ATPase family AAA domain containing 3C)
- TNN (tenascin N)
- PPM1A (protein phosphatase, Mg2+/Mn2+ dependent 1A)
- FAM86B1 (family with sequence similarity 86 member B1 (gene/pseudogene))
- APBA3 (amyloid beta precursor protein binding family A member 3)
- PIP4P2 (phosphatidylinositol-4,5-bisphosphate 4-phosphatase 2)
- VPS39 (VPS39 subunit of HOPS complex)
- FAT3 (FAT atypical cadherin 3)
- GALNT11 (polypeptide N-acetylgalactosaminyltransferase 11)
- RASSF9 (Ras association domain family member 9)
- DNAAF3 (dynein axonemal assembly factor 3)
- PGF (placental growth factor)
- CASP8 (caspase 8)
- SLC23A1 (solute carrier family 23 member 1)
- WDR89 (WD repeat domain 89)
- HIPK2 (homeodomain interacting protein kinase 2)
- RIN2 (Ras and Rab interactor 2)
- SLC44A1 (solute carrier family 44 member 1)
- AASS (aminoadipate-semialdehyde synthase)
- ANO9 (anoctamin 9)
- RCBTB2 (RCC1 and BTB domain containing protein 2)
- SV2B (synaptic vesicle glycoprotein 2B)
- ZIC1 (Zic family zinc finger 1)
- FGF22 (fibroblast growth factor 22)
- UBA2 (ubiquitin like modifier activating enzyme 2)
- HECTD1 (HECT domain E3 ubiquitin protein ligase 1)
- DNAJC15 (DnaJ heat shock protein family (Hsp40) member C15)
- SS18 (SS18 subunit of BAF chromatin remodeling complex)
- RUNDC1 (RUN domain containing 1)
- ZMYM5 (zinc finger MYM-type containing 5)
- SAE1 (SUMO1 activating enzyme subunit 1)
- ICMT (isoprenylcysteine carboxyl methyltransferase)
- LAMC1 (laminin subunit gamma 1)
- FAR2 (fatty acyl-CoA reductase 2)
- HSPA8 (heat shock protein family A (Hsp70) member 8)
- DNAJC4 (DnaJ heat shock protein family (Hsp40) member C4)
- ZSWIM6 (zinc finger SWIM-type containing 6)
- SRGAP1 (SLIT-ROBO Rho GTPase activating protein 1)
- RNF182 (ring finger protein 182)
- NOA1 (nitric oxide associated 1)
- ZNF8 (zinc finger protein 8)
- HDAC1 (histone deacetylase 1)
- CORT (cortistatin)
- QRICH2 (glutamine rich 2)
- ITGB4 (integrin subunit beta 4)
